# Ligands Encoding Genes Enriched In OPCs PMID25186741

Organism: Homo sapiens
Source: Enrichr library HDSigDB Human 2021
Set type: gene signatures collected for Huntington's disease research
Resource: https://www.hdinhd.org/

Genes (20):
- BRINP3 (BMP/retinoic acid inducible neural specific 3)
- C1QL3 (complement C1q like 3)
- CHGA (chromogranin A)
- DSCAM (DS cell adhesion molecule)
- EMID1 (EMI domain containing 1)
- GPC5 (glypican 5)
- GSN (gelsolin)
- IGSF21 (immunoglobin superfamily member 21)
- IL1RAP (interleukin 1 receptor accessory protein)
- MATN4 (matrilin 4)
- NPTX2 (neuronal pentraxin 2)
- NXPH1 (neurexophilin 1)
- OLFM2 (olfactomedin 2)
- QPCT (glutaminyl-peptide cyclotransferase)
- SCRG1 (stimulator of chondrogenesis 1)
- SMOC1 (SPARC related modular calcium binding 1)
- SPON1 (spondin 1)
- TIMP4 (TIMP metallopeptidase inhibitor 4)
- TNR (tenascin R)
- VCAN (versican)

Study: PMID:25186741
